Organism: Homo sapiens
Source: Harmonizome dataset LINCS L1000 CMAP Signatures of Differentially Expressed Genes for Small Molecules
Set type: small molecule perturbation
Association: gene-small molecule associations by differential expression of gene following small molecule perturbation
Measurement: gene expression by L1000 assay

Increased expression (108):
1060P11.3, ABAT, ACAA1, ADCY9, ADD3, ALDOC, ARHGAP29, ATP1B1, ATP6V1D, BNIP3L, BSG, BZW2, C14orf132, CALM1, CAP1, CHI3L1, CORO1A, CSRP1, DCTN3, DNAJB1, DPYSL2, DSTN, EAF2, FERMT2, FN1,
GADD45B, GLRX, GNAI2, GRN, GSN, H1-0, HIGD1A, HMOX1, HSPB1, ID2, IFI27, IFI6, IGHD, IGHM, IGKV1-5, IGKV3-20, IGKV4-1, IGL, IGLJ3, IGLV2-23, IGSF3, JPT1, KBTBD11, KCTD5, LPCAT1,
MAPT, MBNL2, MCOLN1, MFAP4, MSRB1, MT1E, MT1G, MT1HL1, MTUS1, MYH10, NDRG1, NOSIP, PAFAH1B3, PALLD, PLA2G15, PLAT, PLIN3, PMP22, PNMA2, PRDX1, PRDX2, PRSS3, PRSS8, PTTG1IP, PXMP2,
RAD9A, RAP1GAP, RIOK3, RND1, RPS6KA1, S100A14, SCPEP1, SELENBP1, SELENOP, SEPTIN6, SERPINB9, SERPINE1, SGK1, SKP1, SLC1A1, SPAG9, SRGN, SRPX, STK17A, STUB1, STXBP1, TAX1BP1, TBPL1, TICAM1, TLE4,
TRAK2, TSPAN13, TUBA1A, TUBB2A, TUFT1, VAT1, WDTC1, XIST

Decreased expression (86):
- SLC35F2 (solute carrier family 35 member F2)
- JADE2 (jade family PHD finger 2)
- NETO2 (neuropilin and tolloid like 2)
- HMGB2 (high mobility group box 2)
- MAP3K5 (mitogen-activated protein kinase kinase kinase 5)
- H2BC8 (H2B clustered histone 8)
- RPP38 (ribonuclease P/MRP subunit p38)
- GSAP (gamma-secretase activating protein)
- TRIM22 (tripartite motif containing 22)
- C6orf62 (chromosome 6 open reading frame 62)
- CDK14 (cyclin dependent kinase 14)
- GOLGA8B (golgin A8 family member B)
- LGR5 (leucine rich repeat containing G protein-coupled receptor 5)
- PRRX1 (paired related homeobox 1)
- EMG1 (EMG1 N1-specific pseudouridine methyltransferase)
- LTF (lactotransferrin)
- NUSAP1 (nucleolar and spindle associated protein 1)
- PCLAF (PCNA clamp associated factor)
- SLC7A8 (solute carrier family 7 member 8)
- COL11A1 (collagen type XI alpha 1 chain)
- ECPAS (Ecm29 proteasome adaptor and scaffold)
- CIAO3 (cytosolic iron-sulfur assembly component 3)
- MCTP1 (multiple C2 and transmembrane domain containing 1)
- SINHCAF (SIN3-HDAC complex associated factor)
- MAPK13 (mitogen-activated protein kinase 13)
- DDX3Y (DEAD-box helicase 3 Y-linked)
- CFLAR (CASP8 and FADD like apoptosis regulator)
- LOX (lysyl oxidase)
- KYNU (kynureninase)
- KDM5D (lysine demethylase 5D)
- PGLS (6-phosphogluconolactonase)
- PLOD2 (procollagen-lysine,2-oxoglutarate 5-dioxygenase 2)
- TSPYL5 (TSPY like 5)
- FOXE1 (forkhead box E1)
- CYTIP (cytohesin 1 interacting protein)
- IL1R2 (interleukin 1 receptor type 2)
- YBX3 (Y-box binding protein 3)
- VTCN1 (V-set domain containing T cell activation inhibitor 1)
- GPX2 (glutathione peroxidase 2)
- VEGFA (vascular endothelial growth factor A)
- GATAD1 (GATA zinc finger domain containing 1)
- CCND2 (cyclin D2)
- EPCAM (epithelial cell adhesion molecule)
- BEX1 (brain expressed X-linked 1)
- MMP9 (matrix metallopeptidase 9)
- CYP1B1 (cytochrome P450 family 1 subfamily B member 1)
- ADAM12 (ADAM metallopeptidase domain 12)
- ZHX2 (zinc fingers and homeoboxes 2)
- PDGFC (platelet derived growth factor C)
- DUT (deoxyuridine triphosphatase)
- FCER1A (Fc epsilon receptor Ia)
- RRM2 (ribonucleotide reductase regulatory subunit M2)
- NR2F6 (nuclear receptor subfamily 2 group F member 6)
- SLC7A11 (solute carrier family 7 member 11)
- F5 (coagulation factor V)
- ALCAM (activated leukocyte cell adhesion molecule)
- DEPTOR (DEP domain containing MTOR interacting protein)
- MECOM (MDS1 and EVI1 complex locus)
- NMI (N-myc and STAT interactor)
- IDO1 (indoleamine 2,3-dioxygenase 1)
- CTSO (cathepsin O)
- HMGA2 (high mobility group AT-hook 2)
- GOLGA8A (golgin A8 family member A)
- GBE1 (1,4-alpha-glucan branching enzyme 1)
- ATF5 (activating transcription factor 5)
- SULF1 (sulfatase 1)
- BHLHE41 (basic helix-loop-helix family member e41)
- IRAK1 (interleukin 1 receptor associated kinase 1)
- HOXC10 (homeobox C10)
- TYMS (thymidylate synthetase)
- CCDC86 (coiled-coil domain containing 86)
- SEMA3C (semaphorin 3C)
- OBSL1 (obscurin like cytoskeletal adaptor 1)
- ROBO1 (roundabout guidance receptor 1)
- RCN1 (reticulocalbin 1)
- STEAP1 (STEAP family member 1)
- HOXA10 (homeobox A10)
- IRS1 (insulin receptor substrate 1)
- KHNYN (KH and NYN domain containing)
- RGCC (regulator of cell cycle)
- NT5E (5'-nucleotidase ecto)
- CCNB2 (cyclin B2)
- PON2 (paraoxonase 2)
- SFRP4 (secreted frizzled related protein 4)
- SPR (sepiapterin reductase)
- ZSCAN31 (zinc finger and SCAN domain containing 31)

Set: BRD-K69840642_HDAC6 inhibitor ISOX_SNUC5_6.0_h_10.0_um
